Organism: Homo sapiens
Source: Harmonizome dataset LINCS L1000 CMAP Signatures of Differentially Expressed Genes for Small Molecules
Set type: small molecule perturbation
Association: gene-small molecule associations by differential expression of gene following small molecule perturbation
Measurement: gene expression by L1000 assay

Increased expression (21):
- ALDH2 (aldehyde dehydrogenase 2 family member)
- BBOX1 (gamma-butyrobetaine hydroxylase 1)
- BCAT1 (branched chain amino acid transaminase 1)
- CETN2 (centrin 2)
- CHI3L1 (chitinase 3 like 1)
- CITED2 (Cbp/p300 interacting transactivator with ED-rich tail 2)
- CYP51A1 (cytochrome P450 family 51 subfamily A member 1)
- DHCR7 (7-dehydrocholesterol reductase)
- FABP7 (fatty acid binding protein 7)
- FADS1 (fatty acid desaturase 1)
- GRWD1 (glutamate rich WD repeat containing 1)
- HMGCS1 (3-hydroxy-3-methylglutaryl-CoA synthase 1)
- IDI1 (isopentenyl-diphosphate delta isomerase 1)
- INSIG1 (insulin induced gene 1)
- ITPRID2 (ITPR interacting domain containing 2)
- MSMO1 (methylsterol monooxygenase 1)
- NCK1 (NCK adaptor protein 1)
- NSDHL (NAD(P) dependent 3-beta-hydroxysteroid dehydrogenase NSDHL)
- RGS2 (regulator of G protein signaling 2)
- SLC11A2 (solute carrier family 11 member 2)
- SQLE (squalene epoxidase)

Decreased expression (17):
- SPINK1 (serine peptidase inhibitor Kazal type 1)
- PLA2G2A (phospholipase A2 group IIA)
- ACKR3 (atypical chemokine receptor 3)
- TP53I3 (tumor protein p53 inducible protein 3)
- ZBTB38 (zinc finger and BTB domain containing 38)
- BRCA1 (BRCA1 DNA repair associated)
- ANKRD10 (ankyrin repeat domain 10)
- LAMA3 (laminin subunit alpha 3)
- SCNN1A (sodium channel epithelial 1 subunit alpha)
- RXYLT1 (ribitol xylosyltransferase 1)
- CFB (complement factor B)
- NRIP1 (nuclear receptor interacting protein 1)
- CTSZ (cathepsin Z)
- SERPINA3 (serpin family A member 3)
- ADIRF (adipogenesis regulatory factor)
- MCTP1 (multiple C2 and transmembrane domain containing 1)
- 1060P11.3

Gene set: BRD-K02216544_3-cyclohexyl-6-[4-(2,3-dichlorophenyl)piperazin-1-yl]pyrimidine-2,4(1H,3H)-dione_VCAP_6.0_h_10.0_um
